Organism: Homo sapiens
Source: Enrichr library LINCS L1000 CRISPR KO Consensus Sigs
Set type: genes differentially expressed after knockdown, knockout, mutation or overexpression of the named gene
Resource: https://maayanlab.cloud/sigcom-lincs/#/Download

Up-regulated or higher (240):
PTK2, THSD7A, KRT17, SGK1, HSPE1, TFPI2, KIF2A, IL6ST, CCK, NFKBIA, PRAME, FMR1, HSPH1, MAP9, RSRC2, USP34, S100A8, FN1, PRNP, MYH9, ZCCHC2, PHACTR1, VDAC2, GALNT7, PMAIP1,
STUB1, RSAD2, BTG1, BRD4, NCF2, BACH2, MEX3C, ACSL1, RALB, CS, ZSWIM8, GPRC5A, MDM2, RREB1, LYST, SMAD7, DDX21, NPTXR, POSTN, PTGER4, MYO1B, WSB1, EIF3A, GDE1, BCAT1,
EIF2S3, TMEM140, GLA, EMP1, ADAM10, EGFL6, ELOC, PPIG, MAFB, GBP2, CRABP2, ZNF281, MKNK2, RSRC1, SAMD4A, CUX1, LAMB3, TNFSF4, GOLGA8A, HSPA4, NRN1, E2F5, COL5A2, SLC20A1, MICAL2,
FGD6, CDA, IRS2, TNFAIP3, CXCL1, CNPY2, SLBP, MXRA5, PNN, SCARB2, LIG4, WBP4, CHP1, NBPF10, G0S2, MYC, ZNF586, TAF9, CDCP1, TENT5A, SPAG9, WWC3, SCPEP1, FBXW7, BTG2,
IFI44L, IL6, CRISP3, BEX4, TMEM230, FAM110B, PLAAT4, PLXNA1, MYH10, EIF4G1, CITED2, ZC3HAV1, VCPKMT, BTG3, PSAP, GABARAPL1, TIMP3, ANGPT2, IL17RA, SV2B, DDX3X, ANXA1, PNMA8A, SOX4, CCDC88A,
CXCL8, ASAP2, VAMP1, PLAU, ZNF43, S100A9, LIMCH1, PICALM, ASAP1, FGG, TPST2, BCL6, CD14, GABRE, IGF2R, PCBP2, FRMD4A, SLC17A7, RSRP1, POU2AF1, TMEFF1, RBMS1, SLPI, MFSD12, GABRA5,
PSMA7, ISG15, EIF5, HSPA1A, ZNF331, SULF1, GGCX, SPRR3, CRK, LAMB1, IL1B, CXCL10, SNAP25, MMP11, IFIT1, DNMT3A, COL15A1, MAP1LC3B, DOCK9, RGCC, HLA-DPA1, TNFSF10, SAT1, SOD2, ESF1,
MMD, CIAO3, TNFAIP6, VCL, STC1, FHL2, UBE2H, INHBA, ANXA3, SC5D, CCNL1, TNFRSF10B, ERGIC2, HECA, PTGER3, ZMAT3, XAF1, BRD2, EGR2, WASF1, PPFIA1, MRPS16, SLC31A2, NOLC1, NRBF2,
IL1RN, UBE2G2, YBX3, KTN1, ARL6IP5, ZNF195, TRAM1, IGF2BP3, PLK2, TCL1A, BASP1, SMARCA1, FOXO1, RSF1, THOC2, DNAJA1, ANKRD11, EIF5B, CPE, ZNF354A, ID3, GNAS, CSAD, QPCT, CXADR,
UCP2, ZNF83, PLAAT3, HMOX1, TOPORS, CD83, SIRPA, MXI1, TACSTD2, ELOVL5, NLRP2, EHD3, CLDN1, LRRFIP1, LEF1

Down-regulated or lower (250):
A1CF, ABAT, ABCB1, ACP5, ACTC1, ADH1C, ADH5, AGA, AGR2, AGTR1, AHSG, AKR1B10, AKR1C3, AKR7A2, AKR7A3, ALCAM, ALDH1A1, ALDOB, ANG, ANK2, ANO10, ANXA6, APOBEC3B, ASL, ATP10B,
AURKB, BIRC5, BMI1, BMP6, C1QA, C7, CCL19, CCL21, CCNB2, CD34, CDC20, CDCA4, CEACAM5, CEP55, CEP57, CFH, CLCA1, CLU, COL14A1, COL4A6, COLEC11, COMMD8, CPA3, CPS1, CRLF1,
CSRP1, CXCL12, CYP3A4, CYP3A5, CYTIP, DAAM1, DACH1, DCAF11, DCN, DCUN1D4, DCXR, DDIT4, DEFA6, DIRAS3, DLGAP5, DLK1, DMBT1, DNASE1L3, DPYSL3, DRC9, DUSP22, ECI2, EHHADH, EIF4EBP1, ELN,
ENG, ENPP2, EPHB2, EPHX2, EREG, ERLIN2, FABP1, FABP7, FANCL, FAR2, FBLN5, FERMT1, FGFR3, FRZB, FST, GALNT10, GAPDH, GATM, GINS2, GLB1L2, GLOD4, GMDS, GOLPH3L, GPM6A, GPSM2,
GPX2, GSAP, GSS, GSTO1, GSTT1, HACL2, HADH, HBD, HEPH, HMGB2, HMGCS2, HOPX, ICAM2, ID4, IDH2, IFI35, IGFBP4, IL7, IMPA2, ITGA8, JCHAIN, KCNE4, KDM5D, KHK, KIF20A,
KIF4A, LAMP5, LANCL1, LEPR, LGALS1, LOXL1, LYRM1, LYZ, MAD2L1, MAOB, MAP7, MATN2, MB, MCM2, MCM5, MCUB, MFAP2, MGST2, MLF1, MMP1, MT1E, MT1F, MT1G, MT1H, NAE1,
NANS, NEBL, NEK2, NES, NFASC, NFATC3, NID1, NOC3L, NR2F1, NSL1, NT5DC2, NUSAP1, OLFM4, P2RY14, PAH, PCK2, PCSK1N, PCTP, PDCD4, PDGFRA, PDLIM3, PDZK1, PDZRN3, PFN1, PLA2G2A,
PLAGL1, PLCB1, POLE2, PPP1R3C, PRC1, PRUNE1, PRUNE2, PTPRN2, PUF60, QPRT, RBKS, RBP1, RCN1, REG3A, RELN, RHOBTB3, RNASE1, RNASE6, RPA3, RPL13A, RPS4Y1, SDC1, SELENOP, SERPINB5, SERPINB6,
SERPINE2, SLC17A3, SLC27A2, SLC2A4RG, SLC39A8, SLC47A1, SLN, SNRPB, SNX7, SOX9, SPINK2, SRC, SRGN, SRPX, STAR, SUPV3L1, SUV39H1, TARP, TCEAL1, TCEAL4, TCF21, TF, TFF1, TFF3, THYN1,
TIMM9, TLE4, TM9SF3, TMEM14A, TMEM14B, TMEM176A, TMEM176B, TMEM38B, TNS3, TOR3A, TPPP3, TSNAX, TSPAN4, TSPAN8, TTC12, TTC38, TYRP1, VCAM1, VDAC3, VNN1, VPS72, WFDC1, ZBTB20, ZDHHC6, ZFAND6

Gene set: ZC3H12C
